Organism: Homo sapiens
Source: ChEA3 benchmark signatures
Content: genes that go down after a single transcription factor is knocked out, knocked down or overexpressed (GEO study)

Genes (304):
PREB, CGA, TNPO1, MYL6, GATA2, SLC7A5, CANX, SEC61A1, ARL6IP5, PPFIBP1, HNRNPH1, DVL3, RAP1B, RAN, TGFBR3, ACTN4, DEK, GAB2, RACK1, CTSL, WFS1, CYP19A1, DDX21, FOXI3, RBMS1,
ACTR3, CYP11A1, LDHB, KIF2A, MT-CYB, YWHAB, CSNK1A1, MT-ND2, KRT7, ATP1A1, DNAJB9, CEMIP2, ISM2, HEXIM1, SLC38A9, EIF5A, PRR9, ABHD5, TRAM1, PRKCZ, MTARC1, MT-ND6, ERVV-1, RAB31, RAB11FIP1,
RPL18A, MT-CO1, COL27A1, CDKN1A, CGB5, TLE3, ATXN2L, SERBP1, MT-ND5, GCN1, GAN, CGB8, FHDC1, HSPB8, SEPTIN3, ACTN1, COL4A1, RIPOR2, SERPINB9, ATF3, PIK3C2A, TNS3, ANGPT4, HSD11B2, SLC23A2,
SPARC, STAT5B, TYRO3, TNFAIP2, HDAC5, PLEC, SFPQ, EIF3C, CALD1, CCR7, TNFRSF1B, ERVFRD-1, GAPDH, SQSTM1, NCOA3, EEF1B2, CAPRIN1, PTGES, NUP50, PLEKHA6, EIF4G2, CPM, CCNE1, CLEC1A, TPM4,
IMPA2, APOA2, HDLBP, SYNPO, CRYBG1, EIF4A1, SDC1, MT-ND4L, NID1, DOCK9, PTPN21, SLTM, P4HB, NUCLEOLIN, BCL9L, ALAS1, RDX, DNAJC3, PRKCH, MAN1A2, HNRNPA3, CFL1, HMGB3, TM9SF3, WIPF1,
MT-CO2, ERVV-2, SIN3B, RRBP1, TACC2, COBLL1, NUP210, TOX4, FDX1, ETV4, PREX1, EPAS1, MED13, ERC1, WDR43, COTL1, CLDN4, S100P, EIF5, DYNLL2, UBA52, MT-CO3, PXDC1, PPP1CB, RHOU,
QSOX1, ABTB2, ADAM19, E2F8, SLC7A2, PPIA, EDEM1, RRM2, SRCAP, PLXND1, BRAF, CDC6, SLC5A6, MT-ND4, NIBAN2, PLIN2, IWS1, ZFYVE26, LIN28B, MT-ATP6, CLIP1, ZNF292, KRT18, EIF4G1, CALR,
SH3BP5, GNL3, PAPOLA, PLTP, ERVW-1, HMOX1, EPB41L3, TOB2, PA2G4, MDM2, AP2M1, PHC1, KRT8, SH3PXD2B, SELENOT, SLC38A3, VGLL1, TREML2, GNE, ACTB, GALNT2, COL4A2, CDH5, FLNA, NEURL1,
MT-ND1, ABCF1, CSF1R, ARID3A, PGF, SRRM2, DLG5, NUS1, H1-0, SLC4A2, SGK1, LMNA, NSF, LRRC59, ITGB1, DHX9, CAMSAP2, TUFT1, NLRP2, SLC40A1, TFRC, TBX3, CDV3, DAG1, PRRC2C,
NARS1, CPEB4, MMP15, DNM1L, EXPH5, TENM3, CEBPA, WDR1, AAK1, PRPF8, NOLC1, HERPUD1, CEP170B, ACTG1, MTATP6P1, MCAM, MT-ATP8, OSBPL11, BHLHE40, KRT23, PSME4, FTL, TFAP2C, GSE1, CSRP1,
PPM1B, TDRP, CLU, PITPNB, SLC30A1, PSMD2, SERP1, SERPINB6, AMD1, NAA50, STS, RYBP, SEC23B, BASP1, EZR, MYOF, HTRA4, TUBB4B, TPM1, PHLDB2, SLC3A2, NOP56, TRPV2, VKORC1L1, LYN,
CD63, CHD4, CGB3, AFF1, NUFIP2, WLS, RBM3, SURF4, GDF15, YY1AP1, CCNB1, SLC43A2, PPP2CA, PICALM, JUP, MSX2, AFF4, HNRNPAB, HOPX, LEP, ZDHHC5, ERBIN, OVOL1, TMEM214, DOP1B,
TGM2, TSPAN14, XBP1P1, PTBP1

Experiment: OVOL1 KD BEWO HUMAN GSE66962 RNASEQ DOWN
